Gene list: BRD-A39996500_radicicol_MDAMB231_24_h_1.11_um
Species: Homo sapiens
Database: Harmonizome dataset LINCS L1000 CMAP Signatures of Differentially Expressed Genes for Small Molecules
Set type: small molecule perturbation
Association: gene-small molecule associations by differential expression of gene following small molecule perturbation
Measurement: gene expression by L1000 assay

Increased expression (93):
- P4HA2 (prolyl 4-hydroxylase subunit alpha 2)
- DNAJC6 (DnaJ heat shock protein family (Hsp40) member C6)
- MSMO1 (methylsterol monooxygenase 1)
- QPRT (quinolinate phosphoribosyltransferase)
- RARRES1 (retinoic acid receptor responder 1)
- KIF2C (kinesin family member 2C)
- HSPB1 (heat shock protein family B (small) member 1)
- CCNG1 (cyclin G1)
- GJA1 (gap junction protein alpha 1)
- HOXC6 (homeobox C6)
- LYPD1 (LY6/PLAUR domain containing 1)
- SFTPC (surfactant protein C)
- STC2 (stanniocalcin 2)
- HSPA1A (heat shock protein family A (Hsp70) member 1A)
- SLC7A11 (solute carrier family 7 member 11)
- RCN1 (reticulocalbin 1)
- OSBPL9 (oxysterol binding protein like 9)
- LDHB (lactate dehydrogenase B)
- UFM1 (ubiquitin fold modifier 1)
- HMGCS1 (3-hydroxy-3-methylglutaryl-CoA synthase 1)
- CCNB2 (cyclin B2)
- FKBP1B (FKBP prolyl isomerase 1B)
- GPC3 (glypican 3)
- DNAJB4 (DnaJ heat shock protein family (Hsp40) member B4)
- PLK1 (polo like kinase 1)
- COCH (cochlin)
- HMGCR (3-hydroxy-3-methylglutaryl-CoA reductase)
- OXTR (oxytocin receptor)
- BEX1 (brain expressed X-linked 1)
- COL11A1 (collagen type XI alpha 1 chain)
- PIR (pirin)
- NISCH (nischarin)
- MYH10 (myosin heavy chain 10)
- EGFL6 (EGF like domain multiple 6)
- CKS2 (CDC28 protein kinase regulatory subunit 2)
- DHCR24 (24-dehydrocholesterol reductase)
- MYL9 (myosin light chain 9)
- RAB11FIP1 (RAB11 family interacting protein 1)
- SQLE (squalene epoxidase)
- ADA (adenosine deaminase)
- TNNT1 (troponin T1, slow skeletal type)
- DNAJB1 (DnaJ heat shock protein family (Hsp40) member B1)
- TSPAN13 (tetraspanin 13)
- ASS1 (argininosuccinate synthase 1)
- HSPB8 (heat shock protein family B (small) member 8)
- ENPP2 (ectonucleotide pyrophosphatase/phosphodiesterase 2)
- CPM (carboxypeptidase M)
- HSPD1 (heat shock protein family D (Hsp60) member 1)
- FXR1 (FMR1 autosomal homolog 1)
- NOTCH3 (notch receptor 3)
- ABHD4 (abhydrolase domain containing 4, N-acyl phospholipase B)
- KIF20A (kinesin family member 20A)
- EPAS1 (endothelial PAS domain protein 1)
- TAC1 (tachykinin precursor 1)
- SC5D (sterol-C5-desaturase)
- JMJD6 (jumonji domain containing 6, arginine demethylase and lysine hydroxylase)
- DNTT (DNA nucleotidylexotransferase)
- CRISPLD2 (cysteine rich secretory protein LCCL domain containing 2)
- RASGRP1 (RAS guanyl releasing protein 1)
- ADGRG2 (adhesion G protein-coupled receptor G2)
- MAGED1 (MAGE family member D1)
- LXN (latexin)
- DNAJA1 (DnaJ heat shock protein family (Hsp40) member A1)
- IGFBP5 (insulin like growth factor binding protein 5)
- CXCL13 (C-X-C motif chemokine ligand 13)
- DCN (decorin)
- 1060P11.3
- DDIT4 (DNA damage inducible transcript 4)
- ACSL3 (acyl-CoA synthetase long chain family member 3)
- KPNA2 (karyopherin subunit alpha 2)
- MAGED2 (MAGE family member D2)
- SERPINH1 (serpin family H member 1)
- COL5A2 (collagen type V alpha 2 chain)
- GPX3 (glutathione peroxidase 3)
- CBS (cystathionine beta-synthase)
- FDFT1 (farnesyl-diphosphate farnesyltransferase 1)
- IDI1 (isopentenyl-diphosphate delta isomerase 1)
- EFHD1 (EF-hand domain family member D1)
- FTH1 (ferritin heavy chain 1)
- NID2 (nidogen 2)
- GPC1 (glypican 1)
- DLK1 (delta like non-canonical Notch ligand 1)
- WFS1 (wolframin ER transmembrane glycoprotein)
- CLU (clusterin)
- AURKA (aurora kinase A)
- SNAP25 (synaptosome associated protein 25)
- HSPH1 (heat shock protein family H (Hsp110) member 1)
- STK26 (serine/threonine kinase 26)
- OBSL1 (obscurin like cytoskeletal adaptor 1)
- EFEMP1 (EGF-like fibulin extracellular matrix protein 1)
- RGS5 (regulator of G protein signaling 5)
- HSPA8 (heat shock protein family A (Hsp70) member 8)
- GLUL (glutamate-ammonia ligase)

Decreased expression (117):
- ADORA2B (adenosine A2b receptor)
- ADRB2 (adrenoceptor beta 2)
- ALDH1A3 (aldehyde dehydrogenase 1 family member A3)
- AP1S2 (adaptor related protein complex 1 subunit sigma 2)
- ARL4C (ARF like GTPase 4C)
- ASAP2 (ArfGAP with SH3 domain, ankyrin repeat and PH domain 2)
- AXL (AXL receptor tyrosine kinase)
- CALML5 (calmodulin like 5)
- CCND1 (cyclin D1)
- CCNE2 (cyclin E2)
- CD44 (CD44 molecule (IN blood group))
- CD58 (CD58 molecule)
- CDCP1 (CUB domain containing protein 1)
- COL14A1 (collagen type XIV alpha 1 chain)
- COTL1 (coactosin like F-actin binding protein 1)
- CPA3 (carboxypeptidase A3)
- CRIP2 (cysteine rich protein 2)
- CXCR4 (C-X-C motif chemokine receptor 4)
- DDB2 (damage specific DNA binding protein 2)
- DHFR (dihydrofolate reductase)
- DNMBP (dynamin binding protein)
- DOCK4 (dedicator of cytokinesis 4)
- DTL (denticleless E3 ubiquitin protein ligase adapter)
- DUSP4 (dual specificity phosphatase 4)
- DUSP6 (dual specificity phosphatase 6)
- EGR3 (early growth response 3)
- EMP1 (epithelial membrane protein 1)
- ETV1 (ETS variant transcription factor 1)
- F2RL1 (F2R like trypsin receptor 1)
- FABP5 (fatty acid binding protein 5)
- FERMT1 (FERM domain containing kindlin 1)
- FOSL1 (FOS like 1, AP-1 transcription factor subunit)
- FXYD3 (FXYD domain containing ion transport regulator 3)
- FXYD5 (FXYD domain containing ion transport regulator 5)
- GALNT3 (polypeptide N-acetylgalactosaminyltransferase 3)
- GATM (glycine amidinotransferase)
- GINS2 (GINS complex subunit 2)
- GPI (glucose-6-phosphate isomerase)
- HBEGF (heparin binding EGF like growth factor)
- HES1 (hes family bHLH transcription factor 1)
- HMGA1 (high mobility group AT-hook 1)
- IER2 (immediate early response 2)
- IER3 (immediate early response 3)
- IFI16 (interferon gamma inducible protein 16)
- IFITM3 (interferon induced transmembrane protein 3)
- IGHD (immunoglobulin heavy constant delta)
- IL17RB (interleukin 17 receptor B)
- ITGA6 (integrin subunit alpha 6)
- ITPRID2 (ITPR interacting domain containing 2)
- KCNJ15 (potassium inwardly rectifying channel subfamily J member 15)
- KLF4 (KLF transcription factor 4)
- KLF6 (KLF transcription factor 6)
- KRT1 (keratin 1)
- KRT6B (keratin 6B)
- LIF (LIF interleukin 6 family cytokine)
- LPXN (leupaxin)
- MCM2 (minichromosome maintenance complex component 2)
- MCM3 (minichromosome maintenance complex component 3)
- MCM4 (minichromosome maintenance complex component 4)
- MCM5 (minichromosome maintenance complex component 5)
- MCM6 (minichromosome maintenance complex component 6)
- MCM7 (minichromosome maintenance complex component 7)
- MGLL (monoglyceride lipase)
- MMP9 (matrix metallopeptidase 9)
- MTHFD1 (methylenetetrahydrofolate dehydrogenase, cyclohydrolase and formyltetrahydrofolate synthetase 1)
- MTSS1 (MTSS I-BAR domain containing 1)
- MYO10 (myosin X)
- NFE2L3 (NFE2 like bZIP transcription factor 3)
- NIBAN1 (niban apoptosis regulator 1)
- NREP (neuronal regeneration related protein)
- NRP1 (neuropilin 1)
- NTRK2 (neurotrophic receptor tyrosine kinase 2)
- PCNA (proliferating cell nuclear antigen)
- PEA15 (proliferation and apoptosis adaptor protein 15)
- PGRMC1 (progesterone receptor membrane component 1)
- PHLDA1 (pleckstrin homology like domain family A member 1)
- PHLDA2 (pleckstrin homology like domain family A member 2)
- PLAT (plasminogen activator, tissue type)
- PLAU (plasminogen activator, urokinase)
- PLAUR (plasminogen activator, urokinase receptor)
- PLSCR1 (phospholipid scramblase 1)
- POLE2 (DNA polymerase epsilon 2, accessory subunit)
- PRIM1 (DNA primase subunit 1)
- PRKACB (protein kinase cAMP-activated catalytic subunit beta)
- RASA1 (RAS p21 protein activator 1)
- RFTN1 (raftlin, lipid raft linker 1)
- S100A7 (S100 calcium binding protein A7)
- S100A9 (S100 calcium binding protein A9)
- SDC1 (syndecan 1)
- SDC4 (syndecan 4)
- SERPINE1 (serpin family E member 1)
- SERPINE2 (serpin family E member 2)
- SH2B3 (SH2B adaptor protein 3)
- SLC16A3 (solute carrier family 16 member 3)
- SLC20A1 (solute carrier family 20 member 1)
- SLC43A3 (solute carrier family 43 member 3)
- SOX9 (SRY-box transcription factor 9)
- SPP1 (secreted phosphoprotein 1)
- SPRY2 (sprouty RTK signaling antagonist 2)
- SPRY4 (sprouty RTK signaling antagonist 4)
- SRPX (sushi repeat containing protein X-linked)
- STX1A (syntaxin 1A)
- SYNJ2 (synaptojanin 2)
- SYNM (synemin)
- TAGLN2 (transgelin 2)
- TCN1 (transcobalamin 1)
- TFF3 (trefoil factor 3)
- TGFA (transforming growth factor alpha)
- TKTL1 (transketolase like 1)
- TMEM158 (transmembrane protein 158)
- TNFSF10 (TNF superfamily member 10)
- TRIB2 (tribbles pseudokinase 2)
- TUBB2A (tubulin beta 2A class IIa)
- UPP1 (uridine phosphorylase 1)
- VAT1 (vesicle amine transport 1)
- WWTR1 (WW domain containing transcription regulator 1)
- ZFP36L1 (ZFP36 like 1 zinc finger CCCH-type)
